Organism: Homo sapiens
Source: Harmonizome dataset LINCS L1000 CMAP Signatures of Differentially Expressed Genes for Small Molecules
Set type: small molecule perturbation
Association: gene-small molecule associations by differential expression of gene following small molecule perturbation
Measurement: gene expression by L1000 assay

Increased expression (172):
1060P11.3, ACKR3, ADIRF, AHNAK, AHNAK2, AKR1C1, AKR1C2, ALDOC, ANGPTL2, ANXA4, AOPEP, ARHGEF3, ARL6IP5, ASS1, ATP2B1, BCL6, BLNK, BLVRB, BNIP3L, BTG1, C1R, C1RL, C1S, C3, CAPN1,
CARMIL1, CBLB, CCN3, CCNG2, CD14, CD47, CDR2L, CFB, CFD, CLDN7, CLIC5, CLU, CP, CRABP2, CRYAB, CTSD, CTSS, DCN, DDR1, DEFB1, DEPP1, DNASE2, DSP, ELF3, EPHX1,
F13A1, FABP3, FBLN1, FEZ1, FOXO4, GAA, GLUL, GM2A, GPM6A, GPM6B, GPNMB, GPRC5B, GPX3, GRN, GSE1, GSN, H1-2, H2AC25, H2AC6, H2BC12, H2BC5, HCAR3, HLA-E, HMOX1, HPGD,
HSPB8, IFI27, IFITM1, IL1R1, ITGB4, JAM2, JUP, KLHL24, KRT13, KRT19, KRT4, KRT6A, KYNU, LAMP2, LCN2, LGALS3, MAN1A1, MECOM, MME, MMP7, MTSS1, MUC1, MXI1, MXRA5, NDRG1,
NEBL, NRCAM, NUPR1, OPTN, ORAI3, OSR2, P4HTM, PAM, PBXIP1, PDCD4, PDGFD, PDGFRA, PDZK1IP1, PERP, PI3, PLCB1, PLPP3, PLPPR4, PNRC1, PPL, PRKAR2B, PROM1, PTGS1, PTPRC, PYCARD,
QPRT, RARRES1, RNASET2, RND3, S100A4, SAT1, SCGB1A1, SCNN1A, SCPEP1, SELENOP, SERPINA3, SERPINB3, SERPINF1, SH3BGRL, SH3YL1, SLC16A7, SLC7A7, SLPI, SOD2, SPATA20, SPINT1, SPON2, SULT1A1, SYNE2, TM7SF2,
TMEM45A, TMT1A, TNFAIP2, TNFSF10, TNXB, TP53TG1, TRIM22, TRIM29, TRIM8, TSC22D3, TXNIP, UBXN4, UCP2, VAV3, VPS13B, VTCN1, VWA5A, WFDC2, WIPI1, XIST, YPEL5, ZSCAN31

Decreased expression (165):
ALDH1A3, ANP32B, ANP32E, ANXA3, APOBEC3B, ASF1B, ASPM, ATAD2, AURKA, AURKB, BIRC5, BRCA1, BUB1, CCN1, CCNA2, CCNB2, CCND1, CCNF, CDC20, CDC25A, CDC6, CDCA3, CDCA8, CDK1, CDKN2A,
CDKN3, CENPA, CENPF, CENPN, CENPU, CEP55, CKS1B, CKS2, CLC, COTL1, CSE1L, DBF4, DCK, DDAH1, DKK1, DLC1, DLGAP5, DNAJC9, DONSON, DTL, DUSP4, DUSP5, DUSP6, EGR1, EGR3,
EIF4EBP1, ESPL1, ETV5, EXO1, EZH2, FABP5, FANCG, FANCI, FEN1, FKBP11, FOSL1, FOXM1, GAL, GINS1, GINS2, GTSE1, H4C3, HBEGF, HJURP, HMGA2, HMGB2, HMMR, IER3, IFRD2, INHBA,
KIF11, KIF14, KIF18B, KIF20A, KIF23, KIF4A, LBR, LIG1, LMNB1, MAD2L1, MALL, MAP4K4, MCM10, MCM2, MCM3, MCM4, MCM5, MCM6, MCM7, MELK, MIS18A, MKI67, MYBL2, NAV3, NCAPD3,
NCAPG, NCAPG2, NDC80, NEK2, NOLC1, NOP56, NPY, NRG1, NT5E, PARP2, PBK, PCLAF, PCNA, PHGDH, PHLDA1, PHLDA2, PLK1, PNP, POLE2, PRC1, PRIM1, PSAT1, PTTG1, RACGAP1, RAD51AP1,
RANBP1, RFC3, RFC4, RPS4Y1, RRM1, RRM2, SEPTIN11, SERPINE2, SHCBP1, SMC2, SMC4, SNRPB, SPC25, SPDL1, SPRY2, SRM, STEAP1, STMN1, SUV39H1, TACC3, THBS1, TMEM97, TMPO, TOP2A, TPRKB,
TPX2, TRIP13, TTK, TUBB, TUBB4B, TYMS, UAP1, UBE2C, UBE2S, UPP1, USP1, VIM, VRK1, YKT6, ZWINT

Set: BRD-A58767537_afatinib_MCF10A_24_h_3.33_um
